# CRCGN016_MCF10A.TP53.M_24H:L06

Organism: Homo sapiens
Source: Harmonizome dataset Carcinogenome Chemical Perturbation Carcinogenicity Signatures
Set type: small molecule perturbation
Association: gene-small molecule perturbation associations by differential expression of gene following small molecule perturbation
Measurement: gene expression by L1000 assay

hydrazine sulfate 11.09 um perturbation at 24 h in MCF10A.TP53.M (Carcinogenome)

Increased expression (14):
KLHL21, CASP2, ANO10, CXCR4, SSR3, RFC5, MCUR1, EIF5AL1, MTA2, HNRNPL, WDR76, GSR, NUTF2, SQOR

Decreased expression (19):
KIF14, BASP1, TUBB6, TIMP1, COTL1, CCNB2, ATG3, ACOT9, VAT1, ATF5, KDM3A, CAPN2, LYPLA1, NECAP2, ASPM, DOK2, EMP3, HPS5, CFP
